CPC006 U937 6H-triacsin-c-10.0
Homo sapiens, Enrichr library LINCS L1000 Chem Pert

Set type: genes differentially expressed after treatment with a drug or compound
Resource: https://clue.io/

Up-regulated or higher (71):
BCKDHB, CCL13, CXCL5, DUSP7, KCNK15, ELAVL1, OGFOD2, BCAT1, KLHL27, CDK10, DDX17, HESX1, ELK4, C1GALT1, CCND2, TEX264, ECEL1, CACYBP, DEFB1, LILRB3, TM9SF3, ADAM28, ATF6, ANK2, AAGAB,
PTK2B, ACAT1, FMO5, NPRL3, CNOT3, GNAT1, SYNGR3, ARID4B, SATB1, BICD2, CSF3R, FOXD2, AP3S2, CBR3, NRG1, CLCNKB, CUL4B, SPAG4, ASF1A, COL4A3, ADAMTS7, DSP, ESR1, XK, BMP4,
PLA2G2E, IGFBP1, ATP6V1G1, CCDC85C, TM4SF1, ARHGEF18, IL27RA, BAG3, ATP6V1D, USP1, ANXA2P2, COPS8, DCHS1, IPPK, IRF5, LSR, DIDO1, MPZL1, GTSE1, CCDC91, CYLD

Down-regulated or lower (61):
ABHD5, ACOX1, ADAM10, AGL, ALMS1, APOE, ATP12A, ATP2B1, ATP5PO, ATP6V0A2, ATXN2L, BATF, CAST, CDK6, CEBPE, CETN3, CHCHD7, CHKA, CHRNA3, CNTNAP1, CYFIP1, CYP2A6, DBNDD1, DCTN1, DHRS2,
DNAJC22, DPT, DUOX2, DUSP26, EEF1D, EIF4EBP1, ELOVL6, EPHX2, FBLN5, GOLGB1, GPATCH8, HNRNPL, IDH1, IER3, ILRUN, ITGA8, KCNJ12, LOX, MAN2B1, NR3C1, RNMT, SKP1, SLC35F2, ST3GAL5, ZNF783,
ZNF787, ZNF79, ZNHIT2, ZNHIT3, ZNHIT6, ZPBP, ZRSR2, ZSCAN12, ZSCAN16, ZYX, ZZEF1
